Set: GSE213588 9 V 3 TRAMETINIB HUMAN
Species: Homo sapiens
Database: Enrichr library RummaGEO DrugPerturbations 2025
Study: GSE213588
Set type: genes differentially expressed after treatment with a drug or compound
Resource: https://rummageo.com/

Up-regulated or higher (939):
AAMDC ABCA6 ABHD17A ABHD6 ABI1 ABL2 ABRACL ABTB1 ACAA1 ACACB ACD ACER3 ACOT2 ACOX1 ACP5 ACSL4 ACTR10 ACTR6 ACVR1 ADAM10 ADAMTS5 ADD1 ADGRB3 ADGRG1 ADGRG6
ADRA2C AFF3 AGO4 AHCYL1 AKT1 ALG11 ALX1 ANGPTL2 ANKFY1 ANKRD12 ANKRD6 ANKRD9 ANTXR1 ANXA4 ANXA5 ANXA6 AP1M1 AP1S2 AP2A1 AP3D1 AP5B1 APBB1 APBB2 APOLD1 APPBP2
ARAP1 ARFGEF2 ARFGEF3 ARHGAP21 ARHGAP4 ARHGEF17 ARHGEF18 ARHGEF7 ARL8A ARMC9 ARMCX1 ARMCX2 ARMCX3 ARRB1 ARSG ASAH1 ASAP3 ATG2A ATOSB ATP6AP2 ATP6V0A1 ATP6V0C ATP6V0D1 ATP6V0E1 ATP6V1A
ATP6V1B2 ATP6V1C1 ATP6V1G1 ATP8B2 AVPI1 B3GAT1 BACE2 BAHCC1 BAIAP2 BAMBI BATF BCAS3 BCL2 BCL2A1 BCL7A BECN1 BFAR BLOC1S2 BLVRB BMPR1A BMPR2 BNC2 BNIP2 BOK BPTF
BTG1 C19orf12 C1orf115 C1orf216 CA8 CABLES1 CADM4 CAMK4 CANT1 CAPN1 CAPN3 CARD14 CARHSP1 CAVIN4 CBX4 CCDC171 CCL28 CCN3 CCNG2 CD109 CD40 CD46 CD47 CD63 CD68
CD99L2 CDC37 CDK19 CDK2 CDS2 CEBPD CELF2 CEP89 CERT1 CHKA CHL1 CHMP1B CHMP6 CHORDC1 CHST6 CHURC1-FNTB CIB2 CIRBP CITED2 CLCN3 CLCN7 CLIP1 CLSTN1 CMTR2 CNPPD1
CNTN1 COA4 COBL COG1 COMMD4 COPG1 CORO1B CORO1C CORO7-PAM16 CPEB1 CPEB2 CPT1A CRACD CREBRF CREG1 CREM CRIP2 CRMP1 CSGALNACT2 CSNK1D CTDP1 CTNNB1 CTNS CTSA CTSH
CTSL CTSZ CTTN CUL4A CXADR CXXC1 CYB561A3 CYBA CYBRD1 CYP1B1 CYP2U1 CYSTM1 CYTH1 CYTH2 DAAM2 DAB2 DAPK1 DAPK3 DCAF5 DCAF7 DCT DDX60L DGKQ DHRS7 DIPK1A
DIPK1B DKK1 DNAJB2 DNAJC13 DNASE2 DNER DOCK7 DPH1 DPP7 DPP9 DUSP3 DUSP4 DUSP6 DVL2 DYNC1LI2 ECM1 EDNRB EEA1 EEIG1 EEIG2 EFCAB14 EFR3B EGFL7 EGLN2 EHD2
EIF3F EIF4EBP2 ELOF1 ELOVL7 ELP2 EMILIN2 EMP1 EMSY EN2 ENPP1 EPAS1 EPB41L3 EPS15 ERG28 ERMP1 ERO1A ERO1B ERP29 ERP44 ETV1 EVI2B EXOC7 EXOSC6 FAAP100 FADD
FAHD1 FAM168A FAM241B FAM50B FAM53B FARP1 FARP2 FAXC FBH1 FBXL12 FBXL4 FBXL7 FBXO32 FBXW5 FCMR FDXR FGFR1 FKBP15 FMN1 FN3K FNBP1L FNDC1 FNIP2 FOS FOXO1
FRMD4B FRMD6 FRRS1 FSTL5 FTO FUCA1 FXYD5 FYCO1 FYN FZD7 GAB2 GABRA5 GABRB3 GABRG3 GALNT2 GASK1B GATA4 GBA1 GCDH GCNT2 GDF15 GDI1 GDPD5 GGA3 GIPC1
GK GLMP GLOD4 GLTP GLUL GM2A GMIP GNA13 GNPDA1 GNPTAB GOLGA1 GOLGA2 GPAT4 GPATCH2L GPM6B GPNMB GPR137B GPR161 GPR85 GPRC5B GPX1 GRAMD4 GRB2 GREB1 GRINA
GRK3 GRN GSN GSTO1 GYPC H2AJ HACL2 HADHB HDAC11 HEATR5A HECA HECTD3 HERC4 HES6 HEXIM1 HLA-A HMCN1 HMG20B HP1BP3 HPS1 HPS4 HSD3B7 HSPA1A ICAM1 IDH1
IFI27L2 IFI6 IFT81 IGSF3 IGSF8 IL1R1 IL1RAP ILKAP INHBA INPP4B INPPL1 INVS IQGAP1 IRF5 IRF9 IRS1 IRS2 IRX2 IRX3 ISG20 ITGA7 ITGB1BP1 ITM2C ITPKB ITSN2
JAK1 KANK2 KAT2B KATNAL1 KAZN KCNAB2 KCNH1 KCTD10 KCTD12 KCTD2 KCTD7 KDM3A KDM5B KDSR KIAA1549L KIDINS220 KIF16B KIF1C KIF3C KIFC3 KIT KLF13 KLF6 KLHL21 KLHL36
KRTAP19-1 LACC1 LAMTOR1 LAPTM4A LARGE1 LGALS3 LGALS3BP LHFPL6 LIMA1 LITAF LLGL2 LMTK1 LNX2 LONP2 LONRF1 LPXN LRP10 LRPAP1 LRRC2 LRRC3 LRRC32 LRRC47 LUM LYSET LYST
LZTS1 MAD1L1 MAFF MAGEC1 MAN2B1 MAP1LC3B MAP3K11 MAP3K21 MAP3K3 MAP3K6 MAPK4 MAPKAPK3 MARCHF8 MARCKS MATN3 MBOAT2 MCOLN3 MCRIP1 MCTP1 MCTP2 MDGA2 MED15 MED24 MEF2D MEGF9
METTL23 METTL9 MFSD11 MFSD6 MGLL MGRN1 MICAL1 MICOS10-NBL1 MIMS2 MINDY3 MITF MLPH MMP14 MMP2 MMP8 MOAP1 MOB1B MOCOS MOGAT1 MON1B MORC1 MOSPD2 MPG MRAS MRC2
MREG MRPL41 MSANTD3 MSANTD3-TMEFF1 MSMO1 MTFR1L MTMR10 MTURN MTUS1 MVP MXD4 MXI1 MYO10 MYO1D MYO1E MYO5A MYO6 MYO9B NADSYN1 NAGK NARS2 NAT9 NATD1 NBPF3 NBR1
NCOA1 NDFIP1 NDN NDUFA10 NEDD4L NEU3 NFATC1 NFKB2 NHERF1 NHLRC3 NHSL1 NHSL3 NIBAN1 NIN NLGN4Y NLRP1 NPC1 NPC2 NPLOC4 NPRL2 NR4A2 NR4A3 NTAN1 NUMA1 NUMB
NUP210 NXN ODF2L OLFM1 OPTN ORAI3 OSMR OSTF1 OSTM1 OXA1L OXLD1 P2RX7 PAAF1 PAFAH1B1 PAG1 PALM2AKAP2 PARD6G PARP3 PARVA PAX3 PCBD1 PCDHB16 PCP2 PCSK1 PCSK9
PCTP PCYT2 PDCD6 PDCD6IP PDE10A PDE4B PDK2 PDPR PDXDC1 PDZD2 PER3 PFKFB4 PGAP4 PGAP6 PGRMC2 PHACTR1 PHLDA1 PIK3C3 PIK3CB PIKFYVE PINK1 PIP4K2A PIP4K2C PIP4P1 PITPNC1
PITX1 PKIB PKN1 PKN3 PLA2G15 PLAAT3 PLAUR PLBD2 PLEKHA2 PLEKHA5 PLEKHB2 PLEKHG3 PLEKHM1 PLEKHM2 PLEKHO2 PLXNC1 PNLDC1 POMGNT1 PPARGC1A PPFIA1 PPIP5K2 PPM1H PPP1R15A PPP1R37 PPP1R3B
PPP1R9B PPP2R5B PPP6R3 PRAME PRDM2 PRICKLE1 PRKAR1A PRKCSH PRKCZ PRKD1 PRKD2 PROS1 PRUNE2 PRXL2A PRXL2B PSEN1 PSEN2 PTCRA PTGS2 PTH2R PTPN21 PTPN3 PTPRD PTPRG PTPRM
PTTG1IP PYCARD PYGL QPCT QSOX1 R3HCC1L RAB22A RAB27A RAB32 RAB38 RAB43 RAB5B RAB5C RAB6A RAB6B RAB7A RABGAP1L RANBP10 RAPGEF1 RASSF3 RASSF7 RBL2 RBM3 RBM38 RCBTB1
RENBP REPS1 RETREG1 RETREG2 RETREG3 RETSAT REV3L RFLNB RGMB RGS12 RHOBTB3 RIPK4 RNASET2 RNF144A RNF169 RNF19A RNPEP RNPEPL1 RPL9 RPS6KA2 RPS6KA5 RRAGB RRAGC RRAGD RSF1
RTL8C RTN4R RTN4RL2 RUNX1T1 RXRG SAMD4A SAMD8 SAMHD1 SAP30BP SASH1 SATB1 SC5D SCD5 SCN1B SCPEP1 SDCBP SDSL SECISBP2L SEL1L SELENON SELENOW SEMA5A SEMA6A SEMA6D SEPHS2
SEPTIN11 SEPTIN9 SERINC1 SERINC5 SERPINB8 SERPINE2 SERTM2 SESTD1 SETDB2 SFT2D2 SFXN3 SGCD SGK1 SGSH SGTB SH3BP5 SH3PXD2B SH3TC1 SHTN1 SIRPA SKAP2 SLC12A2 SLC15A4 SLC16A10 SLC18B1
SLC19A2 SLC1A4 SLC23A1 SLC24A5 SLC25A16 SLC27A3 SLC31A1 SLC35F6 SLC37A2 SLC38A1 SLC38A10 SLC38A7 SLC39A6 SLC43A3 SLC45A2 SLC49A3 SLC5A8 SLC66A2 SLC6A17 SLF2 SMAD9 SMCR8 SMPD1 SMPDL3A SNAP23
SNCA SNPH SNX10 SNX14 SNX30 SNX8 SNX9 SORBS1 SORT1 SOS2 SOX13 SOX6 SP100 SP140L SPACA3 SPATA20 SPCS2 SPECC1 SPHK1 SPIRE1 SPNS1 SPRING1 SPRY4 SPSB3 SPTLC2
SSH3 SSU72 ST3GAL5 ST3GAL6 ST6GALNAC2 ST8SIA6 STAM STARD10 STARD4 STAT3 STK10 STK17B STOM STRADA STRN3 STX17 STX3 STX4 STX7 STXBP1 STXBP2 SUPT5H SUSD6 SWT1 SYCP2
SYDE1 SYNGR2 SYNJ2BP SYNRG TACC1 TAF7 TANC1 TANGO2 TAOK3 TAX1BP3 TBC1D14 TBC1D16 TBC1D2 TBC1D7 TBCK TBX2 TCEAL4 TCERG1L TCF7L1 TCP11L1 TDRD3 TDRD7 TEKTIP1 TEPSIN TEX2
TFAP2A TFF3 TFPT TGFBRAP1 THAP12 THBD THNSL2 TLE1 TLNRD1 TM4SF1 TMBIM1 TMC6 TMED10 TMEM132D TMEM192 TMEM219 TMEM259 TMEM94 TMEM98 TNFAIP3 TNFRSF19 TOGARAM1 TOLLIP TOM1 TOM1L1
TOR4A TOX4 TP53I11 TP53INP2 TPBGL TPPP TPRA1 TPRG1L TRADD TRAF3IP2 TRAK2 TRIB2 TRIM51 TRIM62 TRIP10 TRIP12 TRMT1L TRPM4 TRPT1 TSC22D4 TSEN54 TSPAN10 TTC21B TTYH2 TTYH3
TUBB3 TYK2 UBALD2 UBE2Z UBL3 UBXN1 UBXN11 UCN2 UGCG UGT2B7 UNC13D UNC45A UNK USF2 USO1 USP32 USP35 USP43 USP48 USP53 USP54 USP6NL USP7 UVRAG VAC14
VAMP3 VANGL2 VAT1 VDR VMA22 VPS18 VPS28 VPS35L VPS41 VPS53 VWA1 WASF3 WASHC2A WASHC2C WBP2 WDFY1 WDR37 WDR81 WFS1 WIPI1 YPEL3 YPEL5 ZC3H13 ZCCHC14 ZDHHC24
ZEB2 ZFYVE1 ZFYVE16 ZNF24 ZNF266 ZNF268 ZNF32 ZNF440 ZNF503 ZNF641 ZNF747 ZNF749 ZNF776 ZNF888

Down-regulated or lower (1114):
MRM2, DFFA, SIAH2, NREP, COMT, CENPU, LRRC61, ARF3, CDC42EP3, TRERF1, KNOP1, PPP2R2A, AVL9, JHY, CAPRIN2, FDXACB1, HNRNPA2B1, HLA-B, RTL8B, MRPS27, CWC15, NETO2, LTBR, SLC19A1, UCK2,
NHERF2, TBX3, NDUFA6, PDPK1, LMCD1, EIF3B, HOXB2, TMEM154, ZW10, MCM8, RPS25, DHX35, RNF5, APMAP, NUP88, PDRG1, PPIF, CTNNBL1, SLC13A3, YARS1, OBSL1, CCT4, NRGN, PPRC1, RFT1,
PA2G4, TTC19, EPHX1, ARSJ, RPS17, NSUN5, QNG1, MORF4L1, SOX5, KDELR2, YARS2, RUVBL1, AGPAT3, SH3D19, TBC1D4, USP39, TMEM201, EIF2S3, HOXB8, XPOT, SETD6, EIF4G1, SLC16A3, TOP1, MACROH2A1,
SLC29A2, HEG1, LMNB1, ARL3, KLHDC3, COPS7A, TPM2, HCN2, TTI1, CFAP68, RPLP1, CYB5R2, EGFR, DNTTIP1, COPS3, FKBP11, NT5DC2, PRDX1, MRPS35, SIM2, MTCH2, BLMH, POFUT1, TRAF4, DLX5,
TCOF1, PPT1, EEF1D, HMGB2, SOX2, BUD13, ARHGAP26, ATXN1, POPDC3, PTBP1, MEPCE, RAD50, RCC1L, TNFRSF10B, TTC17, PYCR1, MTREX, PRAG1, MICAL2, COLEC12, WNK1, RPS24, CHEK1, RBBP8, ELOC,
SMIM13, MYL6B, AHCY, JPT2, CDC6, CENPN, WDR77, RBM10, USP5, MEX3A, DPAGT1, GBE1, MDC1, HMGN1, NECTIN1, TUBA1B, ADGRL1, CSE1L, XRCC6, CEMIP2, TM9SF4, BCCIP, E2F1, CNKSR3, TNFRSF1A,
SERBP1, RRS1, ELP3, NT5E, TEX261, PHKA2, RECQL4, RIOK1, FAM120A, CDK14, AATF, RPS10, PFDN6, NQO2, GATD3, PDIA4, RPSA, PRDX2, RXRA, DENND3, VCL, HNRNPD, WDR46, EIF3C, ADAM17,
DIXDC1, MTSS2, PEG10, RND3, RPAP3, PSMD2, GSR, PI4KB, STPG1, PSIP1, PPIA, RNF214, WDR82, RAD51C, ABLIM3, HDGF, MPLKIP, LCTL, DUSP12, COPS6, UBE3C, CALD1, ZNF827, PCBP2, NUCKS1,
SELENOH, SLC35F2, ZDHHC14, RAI1, NUDT1, RPS19BP1, OSBPL6, TRPS1, ATP5MC1, HOXB9, ANKRD52, CDC25B, MRPL32, SLC16A9, EPB41L1, LOXL3, MFSD2A, REXO2, PSMA2, STT3A, VARS1, RHEB, CSNK2A2, IPO4, NFX1,
PLAA, SOWAHC, ACTR3B, ZNG1E, TMEM106C, COX5A, MTG1, FANCD2, ZNF521, BRD2, PMAIP1, POLR1G, MANBAL, NDC1, ATIC, SRSF7, EI24, NPM1, DDR1, ALDH1A3, PPP1R11, HTR7, RNF26, TIMM13, CENPM,
GMPS, SENP3, HNRNPAB, FOXM1, GNAS, RFX5, SCD, LRP6, SLC7A5, TUBG1, HPCAL1, TMEM171, SLC37A4, ENAH, NDUFA9, PRPF38B, SYNPO, RBBP7, PPP2R1B, FLRT3, COL5A1, NRIP1, ZCRB1, TMEM218, PDE1C,
VKORC1L1, CKAP4, ASCC2, UBASH3B, HIRA, TNFRSF12A, ABHD12, SRRT, IMPDH1, FGFRL1, TMEM209, SNRPE, GRK5, NUP153, LARP6, CCNI, MXRA8, PSMA4, CLCF1, MLST8, RPL14, IARS1, TMX2, JMJD8, OXCT1,
AXL, RRP7A, TUBB, ERRFI1, FERMT3, DNM1L, AIMP2, XPO5, RPS14, SERPINB6, IPO8, SRF, UBTF, SPECC1L, ILF2, ZNF217, NOL7, RCN3, SDHD, PDCD11, NFRKB, TMEM244, RAC2, RRBP1, METTL1,
PLOD2, MRPL47, SFRP1, POLE3, FUBP1, CDC5L, MOK, INTS7, TIGD5, BRPF3, EFTUD2, PAICS, SLFN11, TCF7L2, IL11, UCHL3, TIMP4, RIN2, TPI1, JPH1, EIF5AL1, AGK, TOMM34, THOC3, ASXL1,
PACSIN3, SLC26A2, SEC14L3, HMBS, TKT, CSRP2, EIF3M, ARL4C, CCT5, CKB, TUBA4A, SYBU, CYREN, KARS1, FEZF2, AMIGO2, UCHL5, LIMK1, CNPY2, MAP3K13, RASIP1, HNRNPR, EIF6, RPS6, SRFBP1,
WEE1, ANXA2, PDXP, ADISSP, NRP1, ZBTB12, PDAP1, CSRNP1, UBE2H, CRLS1, SCUBE1, SDC1, C12orf57, DPEP3, TTLL12, DSTN, RARG, CRISPLD2, CCT7, IGFBP6, MRPL51, VMP1, PRKCA, SECISBP2, GMEB2,
JADE2, CRKL, LGR4, CNBP, EXO1, TRIM28, COA1, SHMT1, NSD2, GAR1, XTBD1, DPM2, FZD6, PSMD7, CEP164, SAMD5, RHNO1, ST20-MTHFS, ARMC6, RAB5IF, PIBF1, LAPTM4B, S100A2, APOO, TMTC2,
SH2D4A, AK2, SDC4, CTNNAL1, SNRPA1, CDC42EP1, ALYREF, MTHFD2, NFIX, SHB, RSL1D1, AIM2, TSFM, PRSS23, PTK2, CARD10, SYS1, PRMT5, SLC6A6, PCDH9, WBP11, NOL8, THOC6, LGALS12, CYGB,
PRKX, HM13, MICU3, ASPH, GPRC5A, RCAN1, HYI, UAP1, RUNX2, WRNIP1, RRP12, DESI2, ARHGAP29, SNRPC, ADIPOR2, PCDH1, CDH13, MED21, VIRMA, RRP9, TRMT2A, INTS15, CD74, FSTL3, GPANK1,
PHB2, CLMP, SRRM3, DRD2, GLIS2, TMEM183A, MCM5, PSPH, NCAPG2, NUP160, GLRX3, AMOTL2, MORN1, SRMS, STX1A, PHF20, TNPO3, DIS3, MAGOHB, EIF3I, POP7, CLN6, GDF11, RRM1, USP13,
GPAT3, MLF2, VEGFA, UBL4A, ITGA4, ABCF2, CTSC, LAS1L, PDLIM7, CREBZF, VCP, CCT8, BTN3A3, EPHA2, SRPRB, PSMB4, RPL7L1, CHST3, PES1, AKAP17A, SYNM, RCC1, NCAPD2, GCLC, IRAK1,
PCNT, TJP2, LRIG3, EPOP, PKP3, TRIM16, RFC2, NELFE, HOXB7, TMPRSS4, ZNF483, TPST2, DDX47, SIK2, CLCN4, HSPA9, SORD, MRPS24, SOAT1, ABCB9, SRD5A1, SH3KBP1, PAPSS1, NHP2, CAND1,
CCAR2, ZPR1, SZRD1, HOXC11, CENPV, RNF41, ALDH3A2, COLGALT1, DCBLD1, CUEDC1, CDC45, MDH2, GNL3, ANAPC16, TENT5B, BACE1, LARS1, RFC4, NABP2, PTPRF, SLC25A37, DPY19L1, RPS18, INTS13, MRPS33,
TATDN2, FOXD2, MCCC2, NFE2L3, PHF5A, MCM7, L3MBTL2, PALS2, CENPH, NCAPD3, SPATS2L, SARNP, SLC39A14, DNAJB11, YWHAG, SLC36A4, RGS14, FAIM, TRAP1, GOT2, B4GALNT4, EMG1, SRPX2, STOML2, CCHCR1,
TSEN2, B4GALT2, ADSL, LPCAT3, PUSL1, FOXC1, NCBP2, FAM216A, GMNN, NRM, YWHAQ, FJX1, NXT1, TRAM2, POLR1D, AKR1B1, EFNB2, E2F7, TWNK, TAB1, SLC25A21, TEAD4, ATL2, RPL7, ATN1,
SLC5A3, MTHFD1, ELAVL1, SLC17A9, METAP1, WDR4, TLCD1, CHSY1, CLDN4, MRPL3, MCAM, DXO, BAZ1B, BCAR1, PANX2, NOL6, PRPS1L1, COTL1, CIITA, CDCA7L, H2AX, SRSF1, TTLL4, ASPHD1, SAFB,
CNTNAP3B, CHCHD2, LMNB2, SMAD3, CSTPP1, SRC, TRIM24, PPIL1, KLHL42, SNRPG, TSKU, THADA, PRKAG1, INTS8, MRPL9, LIF, PLD6, KCNC3, KIAA1217, LIN9, ACTN4, SOX12, STK17A, REPIN1, SRPK1,
EBF1, TAF2, HNRNPK, TSPAN5, UBE2S, KLF5, CCZ1B, RIDA, RANBP1, TXNDC5, U2AF1, SSR1, IMPDH2, CTPS1, ELP5, CASP3, FAF1, SSRP1, TMEM39B, SMN2, ERGIC1, TBC1D8, PWP2, CDK4, NOLC1,
PKM, PRMT1, MLLT11, MRPS6, DDX11, RCN1, PCDH18, NEIL3, TGIF2, SNRPF, P3H4, MFF, CNN2, SRXN1, RGPD1, HIVEP3, ANKRD13B, TAPBP, MPRIP, GPR176, LANCL2, CHCHD3, SCARF2, ATP5F1B, ZNF365,
TTC13, PAQR5, RUVBL2, HNRNPU, SLC2A1, DCAF12, SEC61A1, ZNF518A, BCL7B, BRIX1, FOXC2, NOP2, PORCN, TNFAIP8L2-SCNM1, DNPEP, HDAC3, MYEOV, ZFP36L1, ITGA5, PARP12, PYCR3, FRMD5, CENPP, MEA1, NPM3,
ANP32A, BUD31, RBM12, MSN, GPN3, SYNJ2, POGLUT3, USP42, GOLM1, FARSB, RHPN2, WNT10B, KCNE4, SETD7, GRWD1, RSL24D1, PPA1, GTF2I, BAG2, SEC14L2, MCM3, SRSF3, NGFR, STIM2, PTPMT1,
IGF2BP2, DNAJA3, CENPS-CORT, CAMK2G, CNN3, TNFRSF1B, MCM4, TAF15, RITA1, PCNA, NECAP1, ITPA, ZNF202, CREBL2, CXXC5, MAPRE1, ENTR1, CCT6A, ADARB1, POLD2, TFPI2, TATDN1, CHRAC1, RGS3, PIP5K1A,
YAE1, KRT18, NQO1, UBAP2, SMG5, TMEM43, DPYSL3, CRYBG1, APOL6, SLC16A1, CCT2, GNA12, SNRPB, CHAF1A, APOBEC3B, TOMM5, AFAP1, ACSL1, BCLAF1, DCTD, MT1A, TRPV2, URB2, CERS2, CTNNBIP1,
POLA2, MX2, NAT10, TCP1, TEDC2, AP2M1, RRP1B, MRPS18B, RAB31, TDRD1, ID1, MCMBP, PRELID1, BOP1, FKBP4, EZH2, SH3GL1, SSBP1, FOSL1, PRPF38A, TSLIG3B, MICALL1, GCSH, NCBP1, EIF3E,
GANAB, FBL, KPNB1, TMEM109, SLC1A3, MUSK, RNF128, SHROOM1, GFPT2, ELOVL5, ABHD16A, TMEM14B, ATRIP, NOC2L, TRIP13, FHDC1, KRT80, PPY, TEF, TRABD, RPS6KA1, AMMECR1, MAP1B, TOMM22, VEGFC,
SLC3A2, CYB561, ACSS1, ARCN1, UCP2, GTF3C4, CKS1B, SCRN1, KCNN4, SIGMAR1, TMEM14C, EIF2S2, IL1RAPL1, TASP1, GPX3, FTSJ1, SINHCAF, DHX9, YWHAH, CENPB, PDLIM1, PUS7, PTDSS1, NACA, TSR1,
CCN2, ZNF282, ST3GAL4, EIF4H, P4HA1, URM1, PRDX5, HOXC10, RPN2, TMPRSS5, PMEPA1, GART, MYC, WDR74, HOMER2, HDAC1, LUC7L2, PRKRIP1, MTFP1, LDHB, XPO6, FANCG, FGF13, HSP90AB1, PSMC3,
RAD21, LSM4, ZNF488, HLA-DRB3, NAE1, SLC25A17, MCFD2, DLGAP3, APTX, ILF3, NLN, SV2A, TBX18, CCT3, LYRM4, CMTM8, GGCT, ASIC1, ATP1B1, NDUFAF6, MIURF, CFH, CTHRC1, CDC42EP4, DIRAS1,
PQBP1, FASTKD4, IDE, TOR3A, RBM20, ZNF618, ABCC2, ENO1, GLO1, POM121, SERP1, EML1, KATNB1, ATAD3A, PRSS12, BMERB1, PDXK, OPRD1, KIAA0513, IQCJ-SCHIP1, CKAP5, HNRNPM, SERPINA2, TIMCC, ANXA1,
FBXL14, EPHB4, P2RX5, POLR3H, SLC27A4, PLTP, SEMA7A, GLIPR1, CDH2, AIF1L, PSMB8, C1QBP, IPO9, CCNJL, CS, HYOU1, SMARCB1, AARSD1, YBX3, ZHX3, LPAR3, DISP1, DDIT4, PRRT2, ZEB1,
CMTM7, PFAS, PMS2, NUP155, BMP1, LOXL2, NFATC2, MYO1E, SLC4A2, IPO5, PSMG3, FARSA, L3HYPDH, STON1, CPNE1, POLA1, TAF6, DARS2, BUD23, POLR2H, MYBL2, AHR, DNAAF5, CSF1, ANP32B,
PRPF19, STMP1, EPS8L2, NME1, CCDC77, PRMT6, GPT2, SLC30A1, ORAI2, PRKAR2B, ZYX, SENP1, B4GALT1, SLC25A10, RASSF8, KCNG1, C11orf24, XRN2, EWSR1, PTMS, RXYLT1, EPDR1, PLCE1, FLNB, MCM3AP,
KLHL13, PSMD3, DNM1, COA7, BIN1, SLC7A1, PSMD4, HLA-DRA, OSBPL3, HMGA1, LSM2, LDHA, C8orf33, FLRT1, RTL10, B3GNT5, KRABD3, DTX3, WWTR1, NOP16, SLC39A7, TLR4, FAM78B, IFRD2, MRS2,
NUP205, METTL2B, STC2, MAGEC2, STEAP3, DBNDD1, PLEKHG5, SNX5, IER3, RPS27A, POLR3G, AAAS, NDST1, SMC1A, IDH3B, SHMT2, SRPRA, RNF216, SNU13, IFFO2, CDK6, BNIP3, FAM3C, HEATR1, PSD3,
UIMC1, WWP2, SPOCK1, SLC12A8, C2CD2L, SLC29A1, UBE2C, MT1E, KHDRBS3, BCL9L, MANSC1, PLEKHN1, CCDC117, RPS23
